CPC014 HT29 6H-b4313-10.0
Homo sapiens, Enrichr library LINCS L1000 Chem Pert

Set type: genes differentially expressed after treatment with a drug or compound
Resource: https://clue.io/

Up-regulated or higher (136):
- AASS (aminoadipate-semialdehyde synthase)
- ABCA1 (ATP binding cassette subfamily A member 1)
- ADCY2 (adenylate cyclase 2)
- ADH5 (alcohol dehydrogenase 5 (class III), chi polypeptide)
- ADRA1A (adrenoceptor alpha 1A)
- ADRA2A (adrenoceptor alpha 2A)
- ALDOB (aldolase, fructose-bisphosphate B)
- AMMECR1 (AMMECR nuclear protein 1)
- ANKRA2 (ankyrin repeat family A member 2)
- ANKRD12 (ankyrin repeat domain 12)
- AP1M2 (adaptor related protein complex 1 subunit mu 2)
- APBA1 (amyloid beta precursor protein binding family A member 1)
- APOE (apolipoprotein E)
- AQP1 (aquaporin 1 (Colton blood group))
- ARHGAP28 (Rho GTPase activating protein 28)
- ASCC1 (activating signal cointegrator 1 complex subunit 1)
- ASRGL1 (asparaginase and isoaspartyl peptidase 1)
- ATG9A (autophagy related 9A)
- ATP11A (ATPase phospholipid transporting 11A)
- ATP6V1E1 (ATPase H+ transporting V1 subunit E1)
- ATXN10 (ataxin 10)
- BAP1 (BRCA1 associated deubiquitinase 1)
- BBX (BBX high mobility group box domain containing)
- BNC2 (basonuclin zinc finger protein 2)
- BOP1 (BOP1 ribosomal biogenesis factor)
- BSPRY (B-box and SPRY domain containing)
- C11ORF48
- C11orf71 (chromosome 11 open reading frame 71)
- C1QA (complement C1q A chain)
- C5 (complement C5)
- C6orf62 (chromosome 6 open reading frame 62)
- CACNG4 (calcium voltage-gated channel auxiliary subunit gamma 4)
- CACNG5 (calcium voltage-gated channel auxiliary subunit gamma 5)
- CALM3 (calmodulin 3)
- CAPZA2 (capping actin protein of muscle Z-line subunit alpha 2)
- CBLL1 (Cbl proto-oncogene like 1)
- CCDC59 (coiled-coil domain containing 59)
- CCL25 (C-C motif chemokine ligand 25)
- CCR9 (C-C motif chemokine receptor 9)
- CD81 (CD81 molecule)
- CDC40 (cell division cycle 40)
- CDHR1 (cadherin related family member 1)
- CEP68 (centrosomal protein 68)
- CHMP1B (charged multivesicular body protein 1B)
- CLN3 (CLN3 lysosomal/endosomal transmembrane protein, battenin)
- CLU (clusterin)
- CNTN1 (contactin 1)
- COL1A1 (collagen type I alpha 1 chain)
- CTBP1 (C-terminal binding protein 1)
- DCLK1 (doublecortin like kinase 1)
- DDX18 (DEAD-box helicase 18)
- DDX28 (DEAD-box helicase 28)
- DICER1 (dicer 1, ribonuclease III)
- DNAI2 (dynein axonemal intermediate chain 2)
- EDA2R (ectodysplasin A2 receptor)
- EDEM3 (ER degradation enhancing alpha-mannosidase like protein 3)
- ENSA (endosulfine alpha)
- EP300 (EP300 lysine acetyltransferase)
- ERC2 (ELKS/RAB6-interacting/CAST family member 2)
- ERG (ETS transcription factor ERG)
- ERGIC3 (ERGIC and golgi 3)
- ERLIN1 (ER lipid raft associated 1)
- ESR1 (estrogen receptor 1)
- FAM149B1 (family with sequence similarity 149 member B1)
- FBXL12 (F-box and leucine rich repeat protein 12)
- FOXC2 (forkhead box C2)
- GABRB3 (gamma-aminobutyric acid type A receptor subunit beta3)
- HDC (histidine decarboxylase)
- HEBP1 (heme binding protein 1)
- HIGD2A (HIG1 hypoxia inducible domain family member 2A)
- HLF (HLF transcription factor, PAR bZIP family member)
- HLTF (helicase like transcription factor)
- HNF4G (hepatocyte nuclear factor 4 gamma)
- HOMER2 (homer scaffold protein 2)
- HSP90B1 (heat shock protein 90 beta family member 1)
- HSPH1 (heat shock protein family H (Hsp110) member 1)
- HTR5A (5-hydroxytryptamine receptor 5A)
- IGHM (immunoglobulin heavy constant mu)
- INTS3 (integrator complex subunit 3)
- INVS (inversin)
- ITPR1 (inositol 1,4,5-trisphosphate receptor type 1)
- JPT2 (Jupiter microtubule associated homolog 2)
- KLHL21 (kelch like family member 21)
- LIMCH1 (LIM and calponin homology domains 1)
- LOXL3 (lysyl oxidase like 3)
- LYRM1 (LYR motif containing 1)
- MELK (maternal embryonic leucine zipper kinase)
- MIA2 (MIA SH3 domain ER export factor 2)
- MPC2 (mitochondrial pyruvate carrier 2)
- MPIG6B (megakaryocyte and platelet inhibitory receptor G6b)
- NREP (neuronal regeneration related protein)
- OR2B2 (olfactory receptor family 2 subfamily B member 2)
- PHGDH (phosphoglycerate dehydrogenase)
- PKP3 (plakophilin 3)
- PLP1 (proteolipid protein 1)
- PLXDC1 (plexin domain containing 1)
- PLXNA1 (plexin A1)
- PLXNB1 (plexin B1)
- PMM2 (phosphomannomutase 2)
- PODXL (podocalyxin like)
- POLD4 (DNA polymerase delta 4, accessory subunit)
- POP5 (POP5 ribonuclease P/MRP subunit)
- PRCP (prolylcarboxypeptidase)
- PRX (periaxin)
- PTK2B (protein tyrosine kinase 2 beta)
- RBMX (RNA binding motif protein X-linked)
- REG1CP (regenerating family member 1 gamma, pseudogene)
- REX1BD (required for excision 1-B domain containing)
- RFPL2 (ret finger protein like 2)
- RFX1 (regulatory factor X1)
- RITA1 (RBPJ interacting and tubulin associated 1)
- RNF34 (ring finger protein 34)
- RPL18 (ribosomal protein L18)
- SH3BP5 (SH3 domain binding protein 5)
- SIKE1 (suppressor of IKBKE 1)
- SIRT3 (sirtuin 3)
- SLC22A1 (solute carrier family 22 member 1)
- SLC30A10 (solute carrier family 30 member 10)
- SLC3A2 (solute carrier family 3 member 2)
- SMC1A (structural maintenance of chromosomes 1A)
- SOD2 (superoxide dismutase 2)
- SORBS3 (sorbin and SH3 domain containing 3)
- SPINK2 (serine peptidase inhibitor Kazal type 2)
- SPN (sialophorin)
- SPPL2B (signal peptide peptidase like 2B)
- SQLE (squalene epoxidase)
- SRPK3 (SRSF protein kinase 3)
- SSTR3 (somatostatin receptor 3)
- SYK (spleen associated tyrosine kinase)
- SYNGR3 (synaptogyrin 3)
- TSPAN3 (tetraspanin 3)
- VAV3 (vav guanine nucleotide exchange factor 3)
- VWA7 (von Willebrand factor A domain containing 7)
- XYLB (xylulokinase)
- ZC3H7B (zinc finger CCCH-type containing 7B)
- ZNF586 (zinc finger protein 586)

Down-regulated or lower (48):
- ADK (adenosine kinase)
- AFM (afamin)
- ANAPC5 (anaphase promoting complex subunit 5)
- ASB1 (ankyrin repeat and SOCS box containing 1)
- ATP9A (ATPase phospholipid transporting 9A)
- B4GALT7 (beta-1,4-galactosyltransferase 7)
- CCDC33 (coiled-coil domain containing 33)
- CCDC40 (coiled-coil domain 40 molecular ruler complex subunit)
- CD164 (CD164 molecule)
- COPB2 (coat protein complex I subunit beta 2)
- CRYBB1 (crystallin beta B1)
- CRYZ (crystallin zeta)
- CSGALNACT2 (chondroitin sulfate N-acetylgalactosaminyltransferase 2)
- CTTN (cortactin)
- DAXX (death domain associated protein)
- DHRS2 (dehydrogenase/reductase 2)
- DSN1 (DSN1 component of MIS12 kinetochore complex)
- DUSP1 (dual specificity phosphatase 1)
- EBP (EBP cholestenol delta-isomerase)
- EGFR (epidermal growth factor receptor)
- EPOR (erythropoietin receptor)
- FFAR2 (free fatty acid receptor 2)
- GDPD5 (glycerophosphodiester phosphodiesterase domain containing 5)
- GFPT1 (glutamine--fructose-6-phosphate transaminase 1)
- GNA12 (G protein subunit alpha 12)
- HROB (homologous recombination factor with OB-fold)
- IGF2R (insulin like growth factor 2 receptor)
- JMJD6 (jumonji domain containing 6, arginine demethylase and lysine hydroxylase)
- KCNJ16 (potassium inwardly rectifying channel subfamily J member 16)
- KIR3DL1 (killer cell immunoglobulin like receptor, three Ig domains and long cytoplasmic tail 1)
- MTCL1 (microtubule crosslinking factor 1)
- NAV2 (neuron navigator 2)
- NHLRC2 (NHL repeat containing 2)
- NOX1 (NADPH oxidase 1)
- NRP1 (neuropilin 1)
- NRSN2 (neurensin 2)
- NRTN (neurturin)
- PLCB3 (phospholipase C beta 3)
- PLEKHH3 (pleckstrin homology, MyTH4 and FERM domain containing H3)
- PPP1R17 (protein phosphatase 1 regulatory subunit 17)
- PSMD10 (proteasome 26S subunit, non-ATPase 10)
- RASGRF1 (Ras protein specific guanine nucleotide releasing factor 1)
- RECK (reversion inducing cysteine rich protein with kazal motifs)
- SPAG7 (sperm associated antigen 7)
- STAT5B (signal transducer and activator of transcription 5B)
- TGFBR2 (transforming growth factor beta receptor 2)
- TP53BP1 (tumor protein p53 binding protein 1)
- YRDC (yrdC N6-threonylcarbamoyltransferase domain containing)
